Organism: Homo sapiens
Source: Enrichr library LINCS L1000 Chem Pert Consensus Sigs
Set type: genes differentially expressed after treatment with a drug or compound
Resource: https://maayanlab.cloud/sigcom-lincs/#/Download

Up-regulated or higher (245):
ACKR3, ADCY9, ADGRG2, ADGRG6, ADO, AKR1B1, AKR1C1, AKR1C2, AKR1C3, ALDH1A3, AMMECR1, ANOS1, AP2B1, AP3S1, APOD, AQP3, AREG, ARMCX2, ASPH, ASPN, ASS1, ATP8A1, BST2, C1QB, C4BPA,
CA2, CAMKK2, CAV1, CAVIN3, CCL13, CCL4, CCN5, CCNA2, CCNB2, CCND2, CCNF, CD40, CD69, CD93, CD96, CDC20, CDCA4, CDKN1B, CEACAM6, CEBPD, CILP, CLEC2B, CLEC3B, CLIC5, COL4A3,
COMP, CPS1, CRABP1, CRABP2, CREB1, CRISP3, CRYM, CTBP1, CXCL9, CYB5A, CYP4B1, DCPH1, DCT, DDX3Y, DHCR24, DHDDS, DKK3, EDNRB, EEF1D, EFNA1, EGR2, EIF1AY, EIF5A, EIF5B, ERBB3,
EREG, EXOSC10, EYA1, FBXO11, FGG, FOLR1, FOXA1, FOXG1, FTH1, FUS, FXYD3, FZD5, GAL, GAS1, GJA1, GLUL, GNAS, GPM6B, GPNMB, GPRC5A, GPRC5B, GPX3, GREB1, GULP1, HEATR1,
HELLS, HIGD1A, HMGB3, HOMER2, HOPX, HOXA5, HSD17B2, HSPA1A, HSPA6, IFI44L, IFIT1, IFITM1, IFITM2, IGF1R, IGFBP1, IKZF1, INAVA, ING2, IPO13, IRS1, IRS2, ISG15, ITGB1BP1, JCHAIN, JMJD6,
KCNS3, KDM5D, KLF10, KYNU, LAP3, LGALS3BP, LMO2, LPCAT1, LRRFIP1, LY6E, LYN, MAF, MCTP2, METRN, MFAP2, MMP2, MRPL3, MTMR2, MTRR, MYBL1, NCOA2, NDNF, NETO2, NFATC3, NKX2-1,
NOVA1, NPY1R, NR3C1, NR4A2, NSD2, NUDT9, NVL, OLFM4, ORC1, P2RX5, PAEP, PDE10A, PDE2A, PICALM, PLAAT3, PLAAT4, PLAGL1, PLCXD1, PLK2, PLXNC1, PNOC, PPP2R3C, PRDX4, PRR15L, PTGER4,
PTGIS, PTPN13, PUF60, PWWP3A, RAB38, RASA1, RBPMS, RGCC, RGS13, RNASE1, RNF115, RNF167, RPS4Y1, RRS1, RYBP, S100A2, SCAF4, SCGB1A1, SDC1, SEC11A, SERPINE2, SETBP1, SFTPA2, SFTPB, SFTPC,
SFTPD, SH3BGRL, SH3BP4, SLC1A1, SLC25A14, SLC25A46, SLC39A6, SLC3A1, SLC4A4, SLCO3A1, SLPI, SMS, SNX7, SOX11, SPARC, SPINK2, SPOCK1, SPP1, SRM, ST6GAL1, ST6GALNAC2, STAP1, SULT1C2, TAX1BP3, TCF12,
TENT5A, TFPI2, THY1, TIMP3, TLE4, TMEM126B, TMSB15A, TNFAIP6, TPM1, TRIB3, TTC39A, TXNDC9, TYRP1, UAP1, UROD, USP9Y, YBX3, YWHAE, ZBTB11, ZC3H14

Down-regulated or lower (246):
ABHD4, ACAT2, ACTA2, ACTG2, ACTN1, ADAT1, ADGRG1, ADM, AGR2, AKAP12, ALDH1A1, ALDH4A1, ALDOC, ANXA2, ANXA6, ARHGEF3, ATP5MC2, ATP6AP1, AUTS2, BAMBI, BCL2A1, BCL3, BHLHE41, BMPR1A, BPHL,
CALB2, CANT1, CAPG, CAPN1, CAPNS1, CCR7, CD44, CD48, CD9, CDC42EP1, CEMIP, CHI3L1, CHI3L2, CHIT1, CHL1, CHN2, CHST2, CLCN3, CLDND1, CLU, CMTM6, CNN1, COG5, COL6A3, COL9A2,
COL9A3, COMT, CORO1A, CPD, CPVL, CRY1, CSRP2, CST3, CSTB, CYP2J2, DDAH2, DEFB1, DEPP1, DIO2, DKK1, DLD, DLX5, DNAJC12, DNAJC6, DNM1L, DPEP1, DRC9, DSP, DYNC1I1, ECHDC2,
EHF, EIF2S3, ELF5, ELK3, EML2, EMX2, ENO2, ENPP2, ERAP2, ERP29, EXOSC4, EYA2, F12, FCGBP, FERMT2, FGF1, FGFR4, FKBP14, FLNA, FNBP1L, FOXA2, FRY, GALNT12, GAP43, GLTP,
GPER1, GRAMD2B, GREM1, GSTP1, HACD1, HAMP, HBB, HBD, HDHD3, HILPDA, HNMT, HOOK2, HOXC6, HSDL2, HSPA2, HSPB1, ID2, ID4, ITGA6, JUNB, KANK1, KIF5C, KLHL9, KLK10, KLK6,
KRT81, LEF1, LGALS1, LMO4, LRRN3, LSS, LTA4H, LTF, LY6D, LZTS3, MAOB, MARCKSL1, MATN2, MCOLN1, MDK, MFAP3L, MME, MMP12, MMP9, MORC4, MPHOSPH8, MT1M, MTCH1, MUC16, MYL6B,
MYLK, MYRF, NBEAL2, NELL2, NOSIP, NRN1, PALLD, PCCA, PCDH9, PDZK1IP1, PFKL, PGGHG, PI3, PILRB, PITPNC1, PKM, PLBD1, PLIN2, PLPPR4, PLS3, POLR1D, POLR2I, PPM1H, PRAME, PRKCA,
PTBP3, QPCT, RAI14, RAMP1, RBM38, RCAN1, RELB, RFX5, RHOC, ROBO1, S100A10, S100A9, SAMD4A, SATB1, SCG2, SELENOT, SERPINA1, SERPINA5, SHTN1, SLC12A2, SLC31A1, SLC4A1, SLC5A6, SLN, SMC1A,
SNRPB, SNX11, SORD, SOX9, SRC, SSBP2, STEAP1, STK38L, SV2A, SYNM, SYT1, TARBP1, TCEAL9, TCF7, TF, TGFBR2, TGIF1, TM7SF2, TMEM176A, TMEM176B, TMEM255A, TMEM50B, TMOD1, TNFSF10, TNIP1,
TP53I3, TPM4, TRH, TSPAN14, TSPAN5, TSPAN8, TSPO, TUBB2A, TUBB2B, UBXN7, UGCG, WASHC4, WDTC1, WIF1, ZBTB5, ZKSCAN1, ZMAT3, ZNF430, ZNF652, ZNF91, ZYX

Gene list: Oxandrolone
